Gene set: LTB4R2
Species: Homo sapiens
Database: Harmonizome dataset LINCS L1000 CMAP CRISPR Knockout Consensus Signatures
Description: leukotriene B4 receptor 2.  (NCBI Entrez Gene Database, 56413)
Link: https://ncbi.nlm.nih.gov/gene/56413
Set type: gene perturbation
Association: gene-gene associations by differential expression of gene A following perturbation of gene B
Measurement: gene expression by L1000 assay

Increased expression (249):
CASP10, MAGEA3, CDK5R1, RARRES1, OLFM4, FCGBP, MUC4, PRAME, CHP1, BCHE, KIF20A, GRB7, CDKN2C, CRIP2, HSPA2, DAXX, LGALS13, TNFSF10, AQP3, FGFR3, GPM6A, NLGN4X, TSPAN12, SORD, PCGF2,
WT1, GNAS, TCIM, TBXA2R, NMU, NRN1, TMEM158, PODXL, TGFB1I1, RNASE2, VCAM1, DEFA4, CLIC5, FABP6, CCL5, RTN1, PLA2G2A, MMP10, SCGB1A1, ARNT2, SPARC, TRIM36, NSDHL, EDN3, EHF,
SIDT1, PNMA8A, PBK, CETN2, CD14, PRTN3, TMEM45A, HS3ST1, TNFAIP2, MS4A3, CEACAM8, HOXB7, SLPI, TGM2, SLC44A4, NCAM1, KLRB1, RNF144A, RLIG1, SRGN, FCGR2A, ACP3, CLGN, SLCO1B3, HCRT,
CHN1, FKBP4, CLCA4, MS4A6A, FJX1, PPP1R13B, FBXO5, GALC, MECOM, CNPY3, PLN, TMSB15A, CXCL6, CDCA4, GIMAP6, NPTX2, EPYC, L1CAM, KRT13, PPA2, LAPTM5, MAB21L2, SHOX2, TDO2, APBA2,
OGFOD3, PLAT, NR2F2, NR2F1, PDZD8, HS2ST1, CTSS, SUB1, COL3A1, CSTA, MAN1C1, ITGA4, NIBAN1, ELOVL5, PTCH1, GUCY2C, COL6A2, CD93, NME7, PTPRZ1, TCF21, ZEB1, LINC00623, MPO, ELANE,
LCN2, CLC, LPAR6, MEIS2, BIRC5, CXCL1, COL15A1, GANAB, PLBD1, EFHC2, EMX2, MARCKS, STK10, TPH1, UGT2B17, GUCY1A1, XK, PSAT1, SLC2A4RG, RUNX3, NELL2, PRKACB, MSLN, TMEM255A, CCP110,
KRT20, FGFR2, TUBB2A, CST6, MMP7, CHST1, MNS1, SLC6A8, FCGR3B, PDZRN3, CD302, LGALS1, DEFA5, KIF23, KLHL23, GATM, AHNAK2, ZW10, MSR1, ENO2, MYH11, C7, RB1, ALDH1A2, CPOX,
CALML5, CNR1, ANOS1, MSMB, SLC26A2, IL18RAP, NR3C2, POGLUT2, ALDH3B2, ANGPT2, SNCAIP, INSM1, ENOPH1, CNN3, KIF11, H1-2, DEFB1, SUSD4, THAP10, TMEM231, BID, GPR65, SPC25, MPHOSPH9, PBX1,
MGAT4A, EDNRA, PLP2, MYO1D, ADORA2B, NPL, TXNIP, FASN, OIP5, CS, GREM1, CAPNS1, MAGEA12, DMBT1, BHLHE41, ADH1C, PLTP, KIF18B, SH2B3, RGCC, BAD, TCN1, KCNN2, MORC4, DLGAP5,
OTULINL, FABP1, DUT, PRG2, PPP1CC, COQ2, FAM171A1, GATA6, TAF9B, PRC1, C5AR1, COPS4, SAMSN1, IKZF1, ANP32A, SRP72, CXCL10, TSEN2, PDZD2, PIR, PTDSS1, KANK2, PSCA, KAZN

Decreased expression (250):
SIRT3, AKR1C2, CDKN1A, STC2, AKR1C1, CHMP4A, FST, POLR2D, HSPA1A, IL17RB, MET, ADM, KRT18, TRIM22, BST2, BEX1, AZGP1, CGA, CD9, AGT, RBM47, NPY, NEAT1, CD52, H1-0,
PERP, IGFBP5, NDRG1, DSP, SLC67A1, SERPINA1, WEE1, TFPI2, PHLDA2, ALB, SLC2A3, KRT23, HMOX1, CKS2, S100A10, LGALS3, GSTP1, GNG11, GADD45A, AKR1C3, CXCL13, SPINK2, TNFRSF10B, PXDN, TALDO1,
IGFBP6, TPD52L1, CRYAB, CD55, TNNC2, MIR22HG, KRT14, KLF6, NAV2, TTC39A, SULT1C2, TM4SF1, SPINK1, ANGPTL4, TACSTD2, CTSB, MRPL23, SELENOP, BMP2, ACTA1, TYMP, COBL, ABAT, MYL6B, RCAN1,
SMCO4, SWAP70, EGR1, RPS27L, GAB2, CTSZ, CTSC, IFI30, FGA, HNMT, SCGB2A2, HACD2, XBP1, TGIF1, TNNI2, PGGHG, AHSG, SERPINB2, KRT7, TTN, POLR2L, SQSTM1, CORO1C, EPS8L2, PMAIP1,
DDX21, AFP, SERPINB1, HEXB, USP47, SH3BP4, MVP, SPHK1, PLAAT3, MYL1, SLC6A14, TNFRSF12A, CSTB, DNTT, GDF15, S100A11, SH3TC1, TESC, SNAP25, SPOCK1, SLC3A2, GLRX, UPP1, GPC3, ISG15,
HPN, PPP1R15A, CKM, MYL2, GNAO1, ALDH2, FN1, EGR3, FOLR1, RTN2, CYP27B1, BTF3P11, TTR, MARCHF6, IGF2R, RRAGC, RNF128, APOH, SCGB1D2, ASPH, AK1, PEG10, SLC16A6, PLS3, IFRD1,
APOA2, MCL1, CDH1, ACAA2, MYO7A, SLC7A11, INHBA, CHAC1, CAPN3, ST6GALNAC2, DDIT3, IKBKE, KCNE4, TNNC1, APOB, EIF5B, PRDX1, FBXO2, TAF10, BRINP1, BCAS4, IARS2, ENPP2, FLT3, KLF10,
PLIN2, IPO7, VPREB3, TMEM135, PDGFC, FOSB, FHL1, CLU, LY96, MYL11, PLK2, SYNE3, APOA1, ETFB, GPX3, MN1, TRIP6, FIS1, CD79B, LRRFIP1, CD81, C4BPA, LGALS2, RHOD, DDIT4,
PHLDA1, TCL1A, AHNAK, EXT1, ISG20, PALLD, TCTA, CD79A, TMEM243, F3, DDN, KRT16, ERBB4, PHLDA3, ENAH, CA12, DYNC1LI2, DYNLL1, TFF3, CCNG2, MCM2, TIPARP, IER5, PAH, FLRT3,
PKP1, SLC7A5, ACVR1, SPRR2B, ARPP21, P4HA2, SCAND1, CD19, ZBED2, OGA, ASAH1, KMT5B, CNMD, PHYH, CD151, LCK, RHOB, IRF7, DMTF1, NQO1, SOX9, CYBA, ENPP1, PTPRM, TLR4
